Gene list: CRCGN015_MCF10A_48H:I14
Species: Homo sapiens
Database: Harmonizome dataset Carcinogenome Chemical Perturbation Carcinogenicity Signatures
Description: toluene diisocyanate 33.93 um perturbation at 48 h in MCF10A (Carcinogenome)
Set type: small molecule perturbation
Association: gene-small molecule perturbation associations by differential expression of gene following small molecule perturbation
Measurement: gene expression by L1000 assay

Increased expression (4):
- DHX29 (DExH-box helicase 29)
- ZNF106 (zinc finger protein 106)
- PRR15L (proline rich 15 like)
- CXCR4 (C-X-C motif chemokine receptor 4)

Decreased expression (9):
DYNLT3 FIS1 PLS1 CTSD COG2 MRPS2 RBX1 PMM1 ZDHHC4
